Organism: Homo sapiens
Source: Harmonizome dataset LINCS L1000 CMAP CRISPR Knockout Consensus Signatures
Set type: gene perturbation
Association: gene-gene associations by differential expression of gene A following perturbation of gene B
Measurement: gene expression by L1000 assay

Increased expression (250):
RGCC, SGK1, XIC, S100A8, CD55, S100A9, SERPINB2, MAP7, PERP, IFI27, HSPA1A, CXCL14, CLEC2B, MIR22HG, SLC31A2, CA2, INHBA, ARHGAP29, LOXL1, TACSTD2, KRT6A, HMOX1, KRT23, ANXA1, TFPI2,
CFB, YBX3, ATF3, HSPA6, TPD52L1, KRT6B, IFI44L, FABP4, NEAT1, GNAS, PLAAT3, SPRR1B, IFIT1, G0S2, CXCL8, GREM1, CRABP2, RIN2, PMAIP1, MX1, VTCN1, WIPI1, RABGGTB, S100A2, CXCL10,
ZDHHC11, CITED2, GJA1, ISG15, SCGB1D2, DKK1, MYO6, CNTN1, CDKN1A, SIK1, GNG11, GULP1, COL5A2, FILIP1L, MMP11, SERPINA1, SCGB2A2, AKAP8, TMEM176B, DPP4, TUFT1, PPP1R15A, ADM, DYNLT1, F2RL1,
IFI44, FSTL1, ARNT2, CCNA2, SLC38A1, MXRA5, GADD45A, PPL, DDX3X, CEACAM6, SPATS2L, CLDND1, PLK2, S100A10, VNN1, NOX4, DDX21, REXO2, HSPB8, ETS2, EMP1, THBS2, MYC, PLXNC1, MNDA,
SPRR2B, KDM6A, ASPN, MCL1, GLRX, CHAC1, PCSK6, TUBA4A, INSR, EGFL6, DNAJA3, AMOTL2, FBLN2, KRT5, S100P, HSPE1, DNAJB9, SCGB2A1, S100A12, CEL, CCN2, TXN, SPON2, RND3, CSTA,
DEFB1, ECM1, LY96, ISG20, LCN2, SIRPA, EIF5B, IL1RN, SMPDL3A, DAB2, HBD, KRT14, SPRR1A, GEM, LGALS2, SLCO4A1, MFAP5, HOXC6, SAT1, FHL2, ARPP19, MN1, TNFRSF10B, GOLM1, KLK10,
S100A14, KRT16, PGGHG, HSPA4L, STX3, GDF15, DUSP10, TBC1D9, KRT17, ADIRF, CST1, SNAI2, MAP3K7CL, MICAL2, CD14, DNAJA1, MOB4, HMGCS1, PRSS8, F13A1, TIPARP, RIDA, C3, WSB1, LMO2,
PHACTR2, KLF4, CCNG2, PTS, DSG3, EFNA1, ABHD3, PSG5, CYB5R2, PRNP, DDA1, MRPL18, RAB9A, MCM2, MTX2, SMC1A, AHNAK, SPRR3, TFRC, RAB7A, CHORDC1, EIF1AX, MARCHF6, NOP10, MAN2A1,
FBN2, CD46, SHC1, RSRP1, OSR2, DUSP1, CX3CR1, RFTN1, TMEM45A, DSE, MLLT11, FARP1, GABRP, FHL1, JMJD1C, PTK2, LRRFIP1, POSTN, CCL2, ADIPOR2, GAB2, MECOM, SERPINB5, CNIH4, FRMD4B,
MTUS1, CDK7, BEX4, KRT19, MVP, ASS1, TCEAL9, PAM, DLG1, EHF, RTN2, SQLE, LARP6, MRPL13, LRP2, TOB1, USP15, TMBIM1, NNMT, GUCY1A1, ZNF83, EZR, PELI1, CXCL11, PDHX

Decreased expression (249):
SPRED2, RPS4Y1, EIF1AY, KDM5D, FABP7, PUF60, TMT1A, PLP1, GPM6B, WDR7, PLK1, CHEK2, S100B, CDC20, DCXR, FCGBP, DIRAS3, RRAGA, TRIB2, FABP1, IL2RG, COG7, ENO2, DMD, ANXA6,
CCNF, DDX3Y, DLGAP5, IGFBP4, SRPX, GLDC, NES, NETO2, MAN1C1, PFKL, HNRNPL, ABCG2, NELL2, BIRC5, SORL1, OLFM1, KIF20A, ASH2L, LIG1, DDX11, GAP43, KIF4A, NEFH, ALDH5A1, ARL6IP1,
DHFR, NUCKS1, CCNB1, C7, GPM6A, LMNB1, COL9A3, HADHA, TMEM106C, PDE8B, HMMR, PTTG1, CENPF, CEBPA, NR2F1, FLOT2, NRCAM, SFRP1, MYCN, L1TD1, DHRS11, JADE2, HAS2, KIF15, KIFAP3,
DNASE1L3, KANK2, SOX10, PIK3R1, ERAP2, SERPINE2, THYN1, PBX1, PTCH1, LAGE3, NANOG, LRP4, IMPDH2, GPD1L, EPHB2, FGFR3, CBR3, MYBL1, CLCA1, PRIM1, CTNNB1, PHACTR1, MMP12, FOXM1, CNR1,
KIF11, B3GNT1, LSM2, GTSE1, SLC4A4, ALCAM, PTPRZ1, OCRL, MATN2, ALDH9A1, PRKDC, SLC26A3, CCNB2, ELOVL6, BRCA1, RNASEH2A, FXYD6, LGALS3BP, NRN1, PIMREG, TMEM100, PMP2, UBE2C, RAD54B, CDH2,
LANCL1, FBP1, BUB1, TPX2, SLC26A2, EIF5A, UQCRC1, NEK2, SORBS1, RPS6KA1, SHCBP1, SORBS3, ALDH1A2, ZNF580, MLH1, PLPP3, NLRP2, PEBP1, CIRBP, TACC1, HEPH, TRMT5, KAT7, CDCA3, PDE4D,
PSIP1, PTDSS1, TRIM28, ID4, CTSK, GPI, HPF1, LEPR, GATD3, GINS1, TNFSF13B, ATP1A1, GINS2, FBXO11, TSPAN7, PRKCA, TADA2A, RRS1, VWA5A, ZNF274, ITM2A, NAP1L2, TRMT2B, BCAS3, TIMP4,
CDH1, INSIG1, CRIP2, CD96, NAP1L3, TMX4, DACT1, MRTFB, ATP5MC2, PACSIN2, SPRY2, NSL1, MYBL2, NR1I2, BLM, IQGAP2, PHLDA1, UST, AGPAT1, TSPAN4, DENND2B, LARS1, CHKB, TP53, GALNT1,
HELLS, RARRES1, UGT2B17, LEFTY1, OLFM4, CRLF1, REG3A, ASPM, NCAM1, TIPRL, NTS, NEIL3, SMTN, TYRP1, PID1, NR3C1, KRT20, AK4, CABIN1, PMEL, PLPBP, KLRB1, DET1, ALDH6A1, ITPK1,
SLC25A15, ARB2A, CEP15, MTHFD1, MAP2K6, PCGF2, GLB1, CD320, GMPS, RHOT1, TECR, CSRP1, CAD, MAL, HSD17B8, TKTL1, SPC25, YKT6, UBL3, COX15, EPHX2, LBR, DHTKD1, POLA1

Gene list: PRM1
protamine 1.  (NCBI Entrez Gene Database, 5619)
Link: https://ncbi.nlm.nih.gov/gene/5619
